# Cinacalcet_NCI-H2122

Organism: Homo sapiens
Source: Harmonizome dataset Tahoe Therapeutics Tahoe 100M Perturbation Atlas
Set type: drug perturbation
Association: gene-drug perturbation associations by differential expression of gene following drug perturbation
Measurement: gene expression by RNA-seq

Cinacalcet perturbation in NCI-H2122 cell line (Tahoe Therapeutics)

Increased expression (100):
ZC3HAV1, ERO1A, IFIH1, DSCAM, HSP90AA1, HSP90AB1, NDRG1, SPAG9, VIM, PPP1R15A, ERC2, SMURF1, ENO1, KDM6A, P4HA1, ANXA2, ABLIM1, IFIT3, ARID4B, GRB10, HOOK2, KDM5B, HERC4, IFIT2, RAB8B,
PCBP2, B2M, RABGEF1, ZNF292, PABPC1, PTMA, GAPDH, FAM13A, SPATS2L, PPP2R2A, HSPD1, RNF149, MT2A, TSC22D2, GOLGA4, CNOT2, DTNA, BBX, BIRC6, MKLN1, PDE10A, KDM3A, RTN4, ZNRF2, B4GALT5,
FTL, HNRNPC, PGK1, TMEM165, EEF2, NKD1, AFF1, RICTOR, BACE2, RBFOX2, NR3C1, FN1, TMSB10, TMSB4X, COPA, TPD52, HSPA5, PMAIP1, MAP3K2, FAT1, PAFAH1B1, RAB7A, DDX1, KMT2E, ROBO1,
GPBP1, TNIP1, XPO1, SLMAP, GPC6, TNS3, SOS1, CSNK1A1, ADAM17, P4HB, MARK3, MARCHF7, RPS8, NCKAP1, SERPINE1, MAP4K5, LRRFIP1, KMT2C, SET, MYO5B, MAL2, PNISR, RPL5, OGA, LDHA

Decreased expression (100):
PDE4D, ATP2C2, SAMD4A, CEMIP, COL6A3, PITPNC1, AGAP1, ADGRB3, SLC24A3, LIMCH1, AHNAK, MMP1, RBM47, SHB, SEMA3C, PLAUR, ABI3BP, MAML3, MAST4, ABCG1, DOCK5, FRMD5, ZSWIM6, ADAMTS6, NABP1,
ARHGAP32, LAMC2, MAML2, INTS6, SIPA1L1, SACK1A, SEPTIN10, DENND4A, PTPRM, WARS1, HOMER1, DHRSX, GLS2, SLC5A3, HPCAL1, ASAP1, FER, MUC16, MAN2A1, MAP4, PDE3A, PRKCA, CUX1, BRIP1, ANTXR2,
ATP13A3, MYO1E, NALF1, OSMR, ATOSA, CEACAM5, CMIP, NUP98, TNFAIP8, PAG1, PATJ, TRIO, ZNF638, PLOD2, BNIP3L, PARD3, ZFAND3, MYO10, SOD2, NAMPT, SDK1, EFNA5, WSB1, DIAPH2, ADAMTS12,
TM4SF1, LAMB3, NEDD4L, BRWD1, CA12, CRADD, RASA2, PKP4, FTH1, PMEPA1, LPP, MED13L, ITGA2, FHIT, HLA-B, EGFR, HIVEP2, TAS2R14, SLC7A2, ABHD17C, ITGB1, F3, METTL15, AKAP12, ZBTB20
